AB-97-BI36_1uM
Homo sapiens, Harmonizome dataset NIBR DRUG-seq U2OS MoA Box Gene Expression Profiles

Dose=1uM, N-[4-(dimethylamino)phenyl]-N'-hydroxyoctanediamide (Novartis, 46205757)

Link: https://pubchem.ncbi.nlm.nih.gov/compound/46205757
Set type: drug perturbation
Association: gene-drug perturbation associations by differential expression of gene following drug perturbation
Measurement: gene expression by RNA-seq

Increased expression (424):
CYP4F2 CLU MT2A TIMP1 MT1E CKB MT1X BLVRB IL18 CCDC85B ELOB TMEM205 ASMTL PIKFYVE POLR2L DHRS2 IRGM RPL18 RPL31 CSRP1 FAM89B MICA COX6A1 RPL28 MSRB1
PCSK1N RPS5 ISG15 ATP6V0B MRPL41 MYL12B NAA38 ZNHIT1 CITED2 CDC20 DNAI1 PPDPF RPL3L IER3 TMPRSS9 PGP FBXW5 HSPA1A UBL5 GSTP1 RPL8 PLK3 SF3B5 STMN4 RIIAD1
ARID5A CD70 GNB1L TUBA4A FSCN1 THEM6 NLRP4 AAMDC UBB TNFSF9 VGF ATP5MC3 TTC9B OBSL1 MYL12A PPM1J LRWD1 AVPI1 OAZ1 EFNA3 ATP1B2 UPP1 RRAS GSN CARD19
POLR2F TUBB4B CCN2 KRTAP2-3 FBXL15 MGST3 METRN REEP6 BOLA2B SYT5 RHOF SLC25A21 HBA2 RPL36 NDUFB10 NR4A3 SYNGR2 IFI30 ZNRD2 VKORC1 PPP1R35 SDC4 GPX4 HS1BP3 KCNQ2
TIMP2 ETHE1 PRDX1 HLA-A LMNA FHOD1 OTOP2 RPS10 APRT PPP3CA MRPL13 RHOC SIRT2 ATP5F1D SLC18A3 RNF181 TUFM GAST HTR3A IMPDH2 LOC112694756 EHBP1L1 HPCAL1 SLC6A3 RNASEH2A
MFGE8 EGR2 AKR1B1 HBA1 POLR2H TUBB2A PLCD1 CBR1 REX1BD DNAH3 OXLD1 SPANXB1 ATOX1 FLNC RPS15 A1BG GRB2 VAPA JPT1 HES7 UQCRH EDEM2 MAPT POLR3H CIAO2B
ZNF593 ANTKMT PRR20G CYP4F3 PHLDA2 RPL36AL KREMEN2 ROGDI TAC4 BCAS4 APLP2 NCAM1 SYP PINK1 AREG PSMD2 PUSL1 CREB3L4 LGALS1 ANKRD1 PSMD12 UBE2QL1 CIB1 RPL38 TAF10
ZMAT5 GNA12 MAPK8IP2 RPS25 UBA52 CSF3 TSPAN9 RPS19 CPA2 TMEM256 SPANXN3 CCND3 MKNK2 SMIM40 CALY MMP10 BCL2L12 COPZ1 IFT22 NDRG1 RNASEH2C ACOT7 GDF11 RPL19 PLIN3
RPS6KA1 RPLP2 RAET1G TUBA1A ATP5F1B CNN1 FXYD1 PGK1 ENO2 GABRD PITPNM1 ARRDC4 KRT17 ATP6V0D1 EGFL7 TMEM120B NTHL1 SLC25A39 HSD17B4 UBE2L6 SPCS1 DEF8 TUBB2B EPHB6 STX10
RPS18 KATNB1 DNPEP COL26A1 SHD TRAPPC1 ECHS1 RUNDC3A ADCK5 PNPLA2 COPE MRPL36 NDUFA2 SPSB2 NDUFA3 HLA-DMA SPPL2A PAQR4 UNCX RNASET2 CYTH4 EEF1D PITX3 TGM2 NEFL
NAA10 HDAC3 CRLF1 FTCD RUVBL2 PRADC1 INSL4 TEX19 PSMB9 GPAA1 CCDC28B TXNL4A SLC39A3 PLAUR MPG PNKD C19orf81 PFKP SLC2A3 ID1 EMD CTSB CHST8 CDC37 FLYWCH1
BLVRA ZDHHC11B SYNGR1 SYN1 MEAK7 TSEN34 CRYM PODXL PMM1 HMOX2 KHK PRDX5 SYT7 KCNG1 FAM177A1 REEP4 REEP5 CDK5R2 SYNJ2 APEH LRRC73 ACAA1 RIMKLA PTRH1 OSER1
ETNK2 STUB1 TFB1M PPP1R1A GRN UCK2 CALN1 DHDH CARMIL2 TMEM198 SERP1 IFT27 SNCB PTTG1 STC1 JUP TUSC2 DHPS XPA FZD9 PLLP PLEKHF1 IER2 ARL14 GDE1
SELENOM TXNIP ACYP2 HS3ST6 GIPC1 SNRPN EXOSC4 MAP2K3 PTGS1 DRAP1 PIGH CHPF NAT16 MPV17L2 RPL10L SREBF1 EPOR IPO13 HDAC5 GNB2 TOMM20 RPL32 CRTAC1 PAFAH1B3 EHD4
MT3 NQO2 TPPP IGSF8 FAM229B SPHK1 ATP5MG UBL4A ANTXR2 TBCC CDKN3 COX6B1 LRRC59 SPCS3 DCTN3 ELOF1 PPP1R18 R3HCC1 ODF2 GM2A TRMT112 PTH2 GDAP1L1 DNAAF3 UBR2
ACAP1 BRAT1 WDR54 NUBP2 ITGA5 MAP1LC3B2 TXNRD1 TCEA2 RND3 RPS28 FXYD7 ID4 CARHSP1 PCDH7 DENND10 TRIM7 DUSP12 DNAJC12 TIGD3 HPCAL4 TKT AKR1C3 HLA-B KLC3 ZNF550
ITPR2 NDUFA11 MSX2 COX5B MTSS1 RGS3 NGFR HSP90AB1 MT1H STMN3 TALDO1 SDHA PEX7 SLC38A1 SLC8B1 RNF114 SRXN1 TRMT61B STN1 CCDC112 ACSS2 KCNN1 SOD2 RPS3A

Decreased expression (595):
SERPINH1, KRT75, PMF1-BGLAP, CLPTM1L, PDLIM1, TRIP6, EDN2, S100A2, HDGF, CENPM, MFAP2, ANXA8L1, TPM1, KLK6, DTYMK, TGFB1I1, TYMS, SMARCB1, TUBA1B, NNMT, IRAK1, TNNT2, GSDMD, UNC13D, CXCL14,
RBP1, TUBB, CHD3, MAB21L4, SLC12A7, NUPR1, WNT11, STMN1, COMMD4, DNLZ, LOXL1, HAPLN1, SCARA3, AP1M2, SYNPO, BIRC5, MARCKSL1, TMSB4X, GNAS, KPNB1, MMP2, LSM7, PHF19, SUMO2, CALM2,
TRPM2, RNASEH1, PDLIM2, MED16, SYTL1, C1orf53, KEAP1, RAB43, PTP4A3, ANP32B, TLE5, COL1A1, CAPNS1, TP53I3, TXNRD2, MARVELD1, SCX, GPC1, AXL, RAB15, TAGLN, PARVA, C12orf57, DNPH1, REPIN1,
MCM7, COL16A1, IGFBP5, TAX1BP3, MISP, MOV10, TFDP1, HRNR, FZD2, CCDC80, C5orf46, MEPCE, TNNI3, PCBD1, WDR13, CRYAB, ACOD1, GLS2, UQCC2, MAGED1, RAB34, PHETA2, FOXS1, ERG28, CNPY3,
ADI1, EMC10, TMED1, HDLBP, LTBP3, CDK4, ANAPC16, CAMK1, MPDU1, QPRT, FOXM1, PCLO, CDCA3, USP5, SACK1H, FUCA2, MICALL1, BID, DYSF, NUDT8, SDC1, TSPO, IFITM3, ALDH3B1, HIRIP3,
PSMB5, COMT, SMG9, ANXA2, MRPS7, PTBP1, SIRPA, MINDY4, CCDC9B, PLP2, HIGD2A, NME4, YDJC, PHGDH, NDUFAF8, CKAP4, MMP24, EIF4G2, NT5C, SRMS, SMARCD1, HOMER3, MZT2A, ARPC1B, NCAPH2,
NCS1, CHCHD5, ATN1, FIS1, L3MBTL2, GTF3C6, ANAPC7, HDAC7, FSTL1, KCTD15, WNT6, MYBL2, SPATS2L, GSTZ1, WDR18, ANKRD2, COMMD7, U2AF2, PLEKHJ1, CUEDC1, ZNF428, NCSTN, SLC7A5, UBXN6, SPARC,
HNRNPD, HSPB1, MMP14, URM1, DNAJC5, EMP3, CRABP2, DPEP3, CMTM3, MCM5, PPP1R14B, HNRNPC, PSMC3, MED24, UBTF, DTX3, TNNT1, MLST8, ITPA, RCC1L, RARRES2, C19orf33, SYDE1, MBOAT7, UBE2L3,
PTPRA, SNX17, VPS35L, SEPHS1, NDST1, TAPBP, RBX1, MAP3K20, NME6, FDFT1, PLK2, CPNE2, RBM3, NUCKS1, SHISA5, MRPL49, MTHFD2, REXO2, RXRB, SLC7A11, C22orf39, C1orf198, RANBP1, ACKR3, CAVIN1,
SCO2, C8orf82, MCRS1, KCNMA1, LOXL4, CDCA8, PLPP4, EFEMP2, BRK1, CARD11, TAF9B, ABCB9, CALB2, HCFC1R1, MAF1, PTRHD1, DYNLRB1, BMP4, SSRP1, RBM10, PSMB6, DHRS4L2, NRSN2, UFC1, IDH3B,
BOK, CIZ1, WNT5B, NPLOC4, WARS2, TMEM97, C6orf15, TRIOBP, ARFGAP2, NADK, LAMA5, MCM3, ZWINT, KRT81, AEBP1, PRRC2B, FEN1, NEK6, DUS3L, ZNF609, CENPF, TXN2, CCDC102A, MAGED4B, ZNF219,
ING4, SMYD5, DLG5, FGF21, HNRNPAB, HRCT1, TNIP2, NDUFA9, KAT2A, ENO1, NHP2, MZT2B, HSPBP1, PHPT1, PEF1, OLFML3, RHOBTB3, LRRN1, LYRM4, ALDH16A1, NUMA1, RAB8A, BABAM1, OTUB1, STRN4,
TXNDC5, MRPL14, WSB2, ASPSCR1, ILF3, MRPL9, RAB1B, NME1-NME2, TARBP2, CUEDC2, PIANP, SUV39H1, MEA1, HNRNPUL1, PRPF8, MXD3, PFN1, ABHD4, BCL7C, FCGRT, KRT80, YWHAE, NELFCD, CTSC, SPINDOC,
TP53, RPL30, PRMT2, MDFI, MXRA8, THY1, CC2D2A, DHRS11, ZNF827, TRIM28, VOPP1, NAP1L1, TIMM17B, GP6, TCF25, ZNF580, DMAC2, MSRA, ZXDB, NASP, CD151, SOAT2, NPEPL1, NFYC, NCF2,
CSDE1, FANCD2, FAM111A, APOL1, DNAJC8, CCDC22, CDCA4, SAFB, FASN, KIF22, CAPRIN1, EEF1A2, BORCS7, SCRN1, EMID1, ZBED1, ITGB4, PANX2, MVD, PCIF1, EIF6, ZBED3, HCFC1, LIMS2, ARMC6,
CREBBP, AP2M1, PDCD2, SMG5, CHRAC1, TIMELESS, ABHD14A-ACY1, MMP23B, ZNF358, ECM1, PIEZO1, ATP5MC2, PYCR1, SCMH1, DNMT1, GNB1, FANCA, PRC1, RHBDD3, MED28, EBI3, SOX12, DHRS4, ANXA3, RNF103-CHMP3,
DDX54, DNAJA1, SNRPC, APOBEC3B, CCNB2, MCM8, FIBCD1, TIMM13, NUP62, PRNP, LSM4, CKAP5, KCNJ3, MRPS16, DMAC2L, FANCG, TUBB6, TMEM222, GPNMB, MAGEA8, USP11, SRSF3, PEA15, LRRC41, SNRNP70,
AURKA, COL4A2, SZRD1, KIF17, USF2, DCTN2, RPS27L, FHL2, TEAD2, IL7R, ERBB2, PPP2R1A, HSPA5, MGAT4B, ZCCHC3, MCM4, SEMA3B, UBAP2L, PDLIM7, DPF2, MCRIP1, B4GALT2, RTF2, PLAC9, SRSF2,
DPYSL3, VPS72, XBP1, ABHD16A, THOC6, IVNS1ABP, AIFM2, TGM1, MYLK, SF3A2, SOX9, CAPN1, FAAP24, RABL6, SHISA9, PRKAR1B, USP22, MRPL11, ENSA, PCSK7, KRT14, SLC12A5, FKBP3, ARSI, MN1,
RNASEH2B, PHYHD1, MTHFD1L, RAB3GAP1, PNMA6A, TMEM214, RPRD2, PODNL1, DMTN, TNRC18, NPM1, ARF5, HNRNPA1, FAAP100, NONO, KIFC3, DNAJC11, SDHAF2, ZBTB17, NSD2, LANCL2, JADE1, NIPSNAP2, NUDT15, SSR2,
PFKL, HNRNPDL, PCLAF, TNS2, NOL12, ERP29, TIMCC, PKP3, XRCC6, KIF1C, LRIG3, IFRD2, PMEPA1, APOBEC3C, TMEM238, ARHGEF40, RBMS1, ZC3H7B, SF3B3, MVK, RNASE12, VPS51, UBE2Z, TGFBI, MDK,
C8orf33, BIRC7, TCF7L1, TOR1A, MRPL30, SUGCT, RAN, NQO1, BCAR1, AOX1, ECI1, PTPN18, CRLS1, TRIM5, POLDIP3, CHAC1, CPNE1, NUP188, CRTAP, NPRL3, RBM14-RBM4, KLHL12, FADS2, RPAP1, CEMIP2,
CUL4A, TRA2A, SPG21, BEX3, SPRYD4, PCBD2, DPP7, CREB3L1, SF1, CTBP1, ATF5, PIGT, NT5C3B, PHF5A, PGAM5, DERL1, FGD1, TRIM16, AIMP2, FUS, MAGED2, RFLNB, DDR1, SLC5A6, OXCT1,
LIF, PIGW, ERI3, COPRS, ZKSCAN2, LZTS2, CCT3, ESPL1, MKI67, PDCD7, CALR, BNC2, FLII, TMEM39B, FXYD5, SUN3, NUDT16L1, KIF18B, FLRT2, AURKAIP1
